FIGNL1
Homo sapiens, CM4AI KOLF21J CRISPRi Gene Perturbation Atlas, Harmonizome

Up-regulated genes (289):
ABCA4, ABCC11, ACHE, ACOT1, ACSM1, ADAT3, ADGB, ADGRD1, AGAP1, AGR3, AKAP19, AKIP1, AKR7L, ALX4, AMER3, AMIGO1, ANKRD30A, ANXA9, ARFIP1, ARHGAP42, B3GALT1, BLTP1, BTNL8, C11orf86, C17orf107,
C17orf113, C18orf54, C3orf22, C3orf80, CALR, CAMK2B, CASQ1, CASR, CBY2, CCNA1, CCNG1, CD160, CD70, CDHR5, CDSN, CEACAM1, CFAP276, CFAP47, CHIT1, CHL1, CHRND, CLCN7, CLDN34, CLEC2D, CLPTM1,
CMKLR1, COL4A5, COL7A1, CST1, CTF1, CYGB, CYP4A11, DAO, DAPL1, DDHD2, DDIT3, DEDD2, DKK1, DKK2, DNAAF1, DNAH10, DNAJB13, DUOXA1, DUSP10, DUSP26, DUSP29, EDA2R, EDAR, EFCAB12, EFCAB9,
EIF4EBP1, ELOVL4, ENPP3, ENTHD1, EXOC3L1, FAM131C, FAM177B, FAM81B, FANCG, FGF8, FKRP, FOXE1, FOXN4, FOXO6, FYB1, GABRR1, GBP4, GC, GDPD4, GEM, GEMIN6, GH2, GHSR, GJA3, GJD2,
GLOD5, GLRA3, GLT6D1, GMDS, GNAI1, GOLGA8K, GOLGA8T, GPR171, GPR26, GPR27, GSTT2, GTF2A1L, GUCY1B1, H2BC3, HAS2, HCRT, HIGD2B, HNRNPAB, HYAL3, IDO2, IL1R2, IL20RA, INTS1, IRX4, ITGAM,
ITGB1BP2, ITGB3, KCNA1, KCNE4, KCNK1, KCNK2, KIF4B, KISS1, LDLRAD2, LGR5, LITAFD, LMOD2, LMX1A, LOC124902694, LRRC4C, LRRC56, LRRC63, LRRC73, LY6L, LYVE1, MAGI2, METTL2A, MFAP3L, MGP, MICAL2,
MIEF2, MPIG6B, MRC1, MS4A6E, MTCL3, MTHFS, MUC1, MUL1, MYO1A, MYPN, NBPF20, NDUFA5, NHLH1, NLRP2, NLRP7, NOTO, NPIPA2, NPIPB8, NTN5, OAZ3, OLFML2A, OR14A16, OR2AG2, OR2L3, OR4D1,
OR4E2, OR52A5, PABPC1L2B, PAG1, PAGE4, PCDHA1, PCDHGA1, PCDHGA5, PCDHGB5, PCP4L1, PDCD1LG2, PDCL2, PENK, PKD2L1, PLAC1, PLAC8, PLGLB1, PPM1M, PROB1, RAG2, RAPGEF3, RAPGEF5, RASGRF1, RBBP8NL, RELB,
REN, RFX8, RNASE9, RNF183, RPGRIP1, RPL7L1, RSPH1, RTN4RL1, S100A1, SAA1, SCARA5, SCRG1, SERTM2, SGSH, SHOX2, SIGLEC9, SIRT2, SKA2, SLC1A2, SLC22A13, SLC22A16, SLC22A9, SLC25A1, SLC25A34, SLC25A37,
SLC26A4, SLC28A1, SLC5A8, SLCO2B1, SMIM36, SPATA31E1, SPINT4, SPMAP2L, SPMIP8, SPTBN5, SRD5A2, SRL, ST18, STK31, STX10, SUSD1, SYK, SYTL4, SYTL5, TACR2, TAL2, TAS2R19, TBX19, TBX6, TBXA2R,
TCEA3, TCN1, TEX36, TGM1, TJP1, TLR4, TLR7, TMEM100, TMEM150B, TMEM255A, TMEM72, TMIGD3, TMPPE, TNFAIP3, TNFRSF6B, TNFSF10, TREH, TSC22D4, TTC19, TUBE1, TUG1, UTS2B, VWA3B, WNT10B, XCL1,
ZC2HC1B, ZIC1, ZMYND12, ZNF17, ZNF320, ZNF436, ZNF534, ZNF570, ZNF644, ZNF703, ZNF831, ZNF835, ZNF99, ZSCAN4
